# Stavudine-1400 mg/kg in Water-Rat-Heart-5d

Organism: Rattus norvegicus
Source: Enrichr library DrugMatrix
Set type: genes differentially expressed in rat or human cells and tissues after a compound
Resource: https://ntp.niehs.nih.gov/drugmatrix/

Up-regulated or higher (305):
Abra, Adipor2, Copb2, Selenop, Hmga2, Bola3, Rheb, Cpt1b, S100a9, Chchd3, Rbis, Tle5, Clns1a, Mtarc2, Coq7, Atf3, Psmd2, Slain2, Dcxr, Tnni3k, Tfrc, Nek7, Tpt1, Dcn, Tmem38a,
Fhl1, Nr1d2, Emc10, Usp28, Psmd6, Arrdc2, Rbm10, Acsl1, Ubr5, Pola2, Man2c1, Klc1, RGD1564906, Casq2, Tmem65, Acaa2, Pcsk6, Gdi2, Atad1, Ezr, Ibsp, Pde4dip, Trim63, Cltc, Ppm1b,
Ccl5, Ivns1abp, Csde1, Timm21, Mgp, Pecam1, Ctla2a, Timm23, Fh, Ldha, Wdr13, Pik3ip1, Acy1, Cdc42, Mrps9, Dusp3, Ube2b, Hspe1, Sdhd, Sparc, Fzd5, Sypl1, Plin3, Nrbp2, Xpo7,
Slc38a2, Iftap, Phpt1, Urod, Pgam1, Tsc22d3, Pdia3, Bsg, Cox18, Isca1, Akr1b1, Atp1b1, LOC100125365, Rpl39, Nedd4, Ttn, Rpl6, Cidea, Pttg1ip, Pgk1, Pfkm, Tspan8, Acadvl, Mccc1, Alpk3,
Tnnt2, Cox7b, Lmod2, Atp6v1f, Acadm, Ckm, Fkbp1a, Akr1a1, Obscn, Mpc1, Tmem14c, Msrb1, Mdh2, Aifm1, Tspan3, Sesn1, Folr1, Glul, Pdpk1, Psma1, Hnrnpa1, Calm3, Usp14, Psma6, Kmt5a,
Polr2f, Doc2g, Selenof, Pmpca, Lum, Prps1, Wls, Mcee, Rps15, Snrnp27, Psmb3, Mterf4, Arl6ip5, Slc25a3, Hacd2, Selenow, Ankmy2, Rack1, Rpsa, Psmg1, Cyb5b, Pitpnb, F3, Puf60, Acox1,
Pccb, Sod2, Abcb6, Plpp3, Mlycd, Hmgn3, Timp4, Pfdn2, Tfam, Gyg1, Khdc4, Timm17a, Hnrnpk, Ccng1, Tsc22d1, Cops9, Hprt1, Gstp1, Nfkb1, Dars1, Zfand6, Mfn2, Acta1, Use1, Pdk4,
Arl2bp, Dstn, Casq1, Rps6, Arid2, Adprhl1, Hltf, Depp1, Cavin3, Armcx3, Psme1, Acss2, Dhrs7c, Ybx3, Psme4, Ift43, Gpihbp1, Mmp14, Slc4a3, Canx, Ola1, Atp5po, Ifngr1, Ndufb10, Atp5pb,
Resf1, Dnaaf9, Cd48, Suclg1, Cd36, Nploc4, Cyp4b1, Bri3, Idh3g, Sub1, Bpnt1, Ldhal1, Smad5, Vps29, Echs1, Lamb2, Psma5, P4hb, Septin2, Samm50, Fbxw5, Chmp5, Rpl12, Nedd8, Nr0b2,
Sln, Arl1, Atp5mc1, Calm2, Ndufa10l1, Pklr, Eif4ebp1, Tnfsf12, Mrpl45, Fth1, Anpep, Ap2m1, Eif2s1, Sccpdh, Ltap1, Ndufaf8, Acadl, Plat, Zeb1, Srsf5, Klf9, Inha, RGD1561181, Gfm1, Tob2,
Tmed2, Babam2, Lrpprc, Cycs, Nlgn2, Acads, Ppp2ca, Rpl23, Kat2b, Atp5mc2, Timm13, Stx4, Pdk1, Actn2, Ppp1cc, Nudt4, Rpl10, Sh3bgr, Pgp, Ece1, Slc12a7, Alkbh3, Rraga, Map2k1, Ube2j2,
Slc16a1, Nsa2, Slc25a20, Bola1, Phb2, Psmc1, Camk1, Tmed4, Bckdhb, Lamp2, Acot13, Trim35, Smim7, Plpp7, Dnaja2, Adamtsl4, Srgn, Ccdc80, C1qbp, Rpl10a, Ppfibp1, Apbb2, Ivd, Sertad1, Ppp1cb,
Herpud1, Vdac2, Ppif, Nexn, Ap1s2

Down-regulated or lower (295):
Zfp598, Kcnk3, Etfb, Stn1, Adora3, Phospho1, Mrps35, Cdc5l, Id3, Nptn, Msl2, Ndufv2, Eln, Irf9, Arf4, Dsp, G0s2, Retsat, Ccdc141, Rrad, Stmp1, Araf, Fos, Ppp1r9b, Dync1li2,
Mmp2, Apoo, Hand1, Bag2, Mmrn2, Pfdn1, Tcea3, Brd4, Nnt, Dnajb9, Mrps5, Rps19, Rpl29, Nfe2l2, Rarres2, Laptm4b, Macrod1, LOC685548, Dusp5, Gfpt2, Stard7, Penk, Mrps12, Golga4, Wsb2,
Rps8, Glod5, Gnb1, Ndufs7, Atp5mf, Tln1, Col4a5, Fam162a, Ltbp4, Serf2, Rnase4, Pxdn, Mavs, Alas2, Prr14, Tmem256, Marchf6, Lamtor2, Kcna2, Nme2, Neurl2, Tacr1, Bkgd, Osbpl9, Pnrc1,
Rtl8a, Pgap6, Btg2, Isg20l1, Gpx3, Tmem11, Hipk2, Rsad2, Dusp2, Tagln2, Clic5, Rpl32, LOC120101643, Tmpo, Vegfa, Mrps28, Ndufs2, Gja1, Rps17, Smpd1, Fabp4, Tnni3, Bzw2, Cd74, Gmpr,
Kgd4, Rgs2, Habp4, Arhgef7, Plec, Ppp1r3c, Dynll1, Rbbp7, Hmgn1, Psma2, Sox18, St3gal6, Usp18, Dram2, C13h1orf115, Immt, Rnf7, Tjp1, Agpat1, Fat1, Sptbn1, Hadhb, Ndufb8, Smim3, Gpc1,
Eef1g, Dab2ip, Psmb10, Plbd1, Dhdds, Grn, Lgals1, Otud4, Hspa8, Pcbp1, Psmb7, Btbd1, Ndufa5, Pcca, Pacsin3, Mgat3, St3gal5, Mmp15, Scp2, LOC120102456, Pnp, Junb, Coa5, Abtb2, Atp5mc3,
Hspb6, Atp5f1a, Pabir1, Snw1, Park7, Wbp2, Nrep, Spink8, Akt2, Tns1, Msl1, Stmn1, Hopx, RGD1561117, Hspb7, Slc4a1ap, Ndufb11, Ptp4a3, Col6a3, Adamts1, Rps11, Med1, Paqr6, Ppp2cb, Pxmp2,
Atp5f1d, Srrm2, Sorbs1, Slc30a9, Slpi, Dlc1, Hdac7, Slc35f5, Mrps16, Trim72, Atp5f1c, Hadh, Ccl2, Kiaa1191, Col4a1, Tcf4, Ppp1ca, Hrc, Ubqln1, Crat, Vim, Fech, Hcfc1r1, Mrps30, Mtmr2,
Tubb4b, Kdelr1, Clic2, Zfp36l1, Sox4, Txn1, Rps10, Tpm1, Dus1l, Tppp3, Phlda1, Nptxr, Slc6a8, Ran, Popdc2, Uqcrc2, Klf4, HIAT1, Nisch, Lgals3bp, Anapc5, Alas1, Cox6a2, Pln, Clu,
Ehd1, Hrg, Myl3, Ndufb7, Fblim1, Rrp7a, Ndufb5, Samd9, Myadm, Mef2a, Fbxw11, Col6a1, LOC100910973, Xirp1, Banf1, Spop, Psmb4, Pecr, Cisd1, S100a16, Hspa5, Rnf10, Fhl2, Vps51, Bmal1,
Ckap5, Prph, Stat3, Ywhah, Nap1l4, Igfbp5, Notch1, Psmd4, Irf7, Inhbe, Shank3, Smap2, Tardbp, Mybpc3, Cav1, Pmvk, Lamb1, Cox8b, Perp, Akt1, Nfib, Acta2, Cxxc5, Rps20, Rps3a,
Hypk, Cfl1, Sdhb, Rere, Mfn1, Ndufa3, Vdac3, Schip1, Txnip, Id1, Acat1, Msmo1, Uqcrh, Ube2l6, Rpl35a, Chst10, Chtopl1, RT1-DMb, Luc7l2, Ndufs6
